Organism: Homo sapiens
Source: Enrichr library LINCS L1000 Chem Pert
Set type: genes differentially expressed after treatment with a drug or compound
Resource: https://clue.io/

Up-regulated or higher (42):
- ITGBL1 (integrin subunit beta like 1)
- OPRM1 (opioid receptor mu 1)
- HAVCR1 (hepatitis A virus cellular receptor 1)
- TXNRD1 (thioredoxin reductase 1)
- WASHC3 (WASH complex subunit 3)
- ARHGAP22 (Rho GTPase activating protein 22)
- TMT1A (thiol methyltransferase 1A)
- LAMB4 (laminin subunit beta 4)
- SOS2 (SOS Ras/Rho guanine nucleotide exchange factor 2)
- PDK3 (pyruvate dehydrogenase kinase 3)
- MAP3K7 (mitogen-activated protein kinase kinase kinase 7)
- BAG3 (BAG cochaperone 3)
- MYC (MYC proto-oncogene, bHLH transcription factor)
- GPRASP3 (G protein-coupled receptor associated sorting protein family member 3)
- MVB12B (multivesicular body subunit 12B)
- WSB1 (WD repeat and SOCS box containing 1)
- TAFAZZIN (tafazzin, phospholipid-lysophospholipid transacylase)
- ARHGAP19 (Rho GTPase activating protein 19)
- NR0B2 (nuclear receptor subfamily 0 group B member 2)
- GAPDH (glyceraldehyde-3-phosphate dehydrogenase)
- PRR16 (proline rich 16)
- LGR4 (leucine rich repeat containing G protein-coupled receptor 4)
- KDM4A (lysine demethylase 4A)
- SNHG20 (small nucleolar RNA host gene 20)
- OSBPL7 (oxysterol binding protein like 7)
- SLC26A1 (solute carrier family 26 member 1)
- PRDM2 (PR/SET domain 2)
- SEC23A (SEC23 homolog A, COPII component)
- PLXNB2 (plexin B2)
- CLCNKB (chloride voltage-gated channel Kb)
- LMX1B (LIM homeobox transcription factor 1 beta)
- GNL3L (G protein nucleolar 3 like)
- TM9SF1 (transmembrane 9 superfamily member 1)
- PLPP1 (phospholipid phosphatase 1)
- TANC2 (tetratricopeptide repeat, ankyrin repeat and coiled-coil containing 2)
- CTNNAL1 (catenin alpha like 1)
- PTMA (prothymosin alpha)
- ASMTL (acetylserotonin O-methyltransferase like)
- NPRL3 (NPR3 like, GATOR1 complex subunit)
- DTNA (dystrobrevin alpha)
- PRR5 (proline rich 5)
- CRCT1 (cysteine rich C-terminal 1)

Down-regulated or lower (21):
- ABCD1 (ATP binding cassette subfamily D member 1)
- ADGRB3 (adhesion G protein-coupled receptor B3)
- APOC4 (apolipoprotein C4)
- APOD (apolipoprotein D)
- ASH1L (ASH1 like histone lysine methyltransferase)
- BCL11A (BCL11 transcription factor A)
- BHMT2 (betaine--homocysteine S-methyltransferase 2)
- BMP2K (BMP2 inducible kinase)
- BRCA2 (BRCA2 DNA repair associated)
- CALCB (calcitonin related polypeptide beta)
- CD81 (CD81 molecule)
- CEP135 (centrosomal protein 135)
- COL11A2 (collagen type XI alpha 2 chain)
- CREB3L1 (cAMP responsive element binding protein 3 like 1)
- DHRS2 (dehydrogenase/reductase 2)
- FAM120A (family with sequence similarity 120 member A)
- FOXG1 (forkhead box G1)
- NR2C2 (nuclear receptor subfamily 2 group C member 2)
- PMM2 (phosphomannomutase 2)
- STXBP1 (syntaxin binding protein 1)
- YJU2 (YJU2 splicing factor homolog)

Gene list: CPC003 VCAP 6H-tc 2559 difumarate-10.0
